Melanomas Treated Braf Inhibitor GSE161430 1
Mus musculus, Enrichr library RNAseq Automatic GEO Signatures Mouse

Study: GSE161430
Set type: genes differentially expressed between conditions of a GEO RNA-seq study

Up-regulated or higher (250):
4930486L24Rik, Abhd15, Abhd6, Abi3bp, Ccr9, Acot11, Acta2, Actb, Actg2, Actr3, Acvrl1, Adcy7, Adgre1, Aff3, Alox15, Amotl2, Anxa6, Apbb1ip, Apobr, B4galt4, BC035044, BC049715, Bcl11a, Bcl11b, Bex6,
Bst2, C1qtnf3, C1ra, C3, C3ar1, C4b, Ccdc68, Ccdc69, Ccl7, Ccnd3, Ccr2, Ccr3, Ccr5, Cd19, Cd300c, Cd300ld3, Cd53, Cd72, Cd74, Cebpe, Cfb, Cfp, Clec4b1, Cmtm6, Cnn2,
Col1a1, Col9a3, Coro1a, Coro2a, Creb3l1, Crybb1, Ctss, Cysltr1, Daglb, Dennd2d, Dgkz, Dhx58, Dntt, Dpp4, Dusp8, Ebi3, Emilin2, Erap1, Esyt1, Eya2, F9, Fam217b, Fbn1, Fcrla, Ffar4,
Fmnl1, Foxj1, Fsd2, Fut4, Galnt12, Galnt9, Gapt, Gldc, Gm2666, GM9747, Gna15, Gpd1l, Gpr183, Gstt3, Gusb, Gvin-ps2, Gvin1, Gvin2, H2-Aa, H2-Ab1, H2-K1, H2-Q10, H2-Q4, H2-Q6, H2-Q7,
H2-T22, H2-T23, Haao, Havcr1, Hcar2, Hck, Hcls1, Hexb, Hoxa9, Hsdl2, Icosl, Ifi204, Ifi205, Ifi211, Ifi27l2a, Ifi35, Ifi44, Ifih1, Ifit1, Ifit3, Ifitm3, Igdcc4, Igsf9, Il17ra, Ildr1,
Iqgap2, Irf4, Irf5, Irf7, Irf9, Irgm1, Isg15, Itgam, Itgb2, Jazf1, Kcna3, Kif5c, Klk1, Kmo, Laptm5, Lgals3bp, Lgals9, Lilra6, Llgl2, Lmcd1, Ltk, Ly6e, Lyn, Map7d3, Milr1,
Misp, Mov10, Ms4a7, Mup19, Mycbpap, Myl9, Nmi, Mzb1, Nckap1l, Neurl1b, Nfe2, Nphp4, Nxpe1-ps, Oas1a, Oas2, Oasl2, Olfml3, Padi4, Parp12, Parp14, Parp9, Pdgfb, Pdgfrl, Pik3cg, Pilrb1,
Pilrb2, Plaat3, Plbd1, Pld4, Pnp, Polb, Pou2af1, Pparg, Ppargc1b, Ppp1r3b, Ppp1r3d, Prl2c2, Prokr2, Prrt1, Ptger4, Rab11fip4, Rasgrf2, Rassf2, Rbm44, Retnlg, Retreg1, Rgs19, Rhobtb2, Rigi, Rnf213,
Rtp4, Rubcnl, Samd9l, Sdc3, Selplg, Sema4f, Serping1, Shfl, Siglec1, Siglece, Siglecf, Siglech, Sirpd, Slain1, Slamf9, Slc12a7, Slc16a7, Slc26a10, Slc43a3, Smim40-ps, Sp100, Spib, Stat2, Stk10, Sult6b1,
Syce2, Tagln, Tapbp, Tasl, Tcstv6a, Tcstv6b, Tgm2, Tjp3, Tlr13, Tlr2, Tmem229b, Tnfrsf11a, Tnfsf13b, Tnfsf8, Lcp1, Tppp3, Trim30a, Tubb2a, Tubb2b, Unc93a2, Usp17lc, Usp18, Xpnpep2, Zbp1, Zfp583

Down-regulated or lower (249):
2310022B05Rik, Abhd17b, Abhd2, Ace, Acvr2b, Adamts9, Ahnak, Alg10, Ank, Ank3, Ankrd28, Ankrd34a, Ano1, Ano6, Ano8, Anxa1, Aox3, Aqp1, Ar, Arhgef12, Arid2, Arl2, Armcx4, Ash1l, Atl3,
Avpi1, B230219D22Rik, B4gat1, Bace1, Bbx, Bmp2, Bpnt2, Brd10, Btbd7, Btrc, Cacna2d1, Cacnb2, Cav1, Cbx6, Ccser2, Cd109, Cda, Cdc14b, Cdk14, Chm, Chrm3, Chst3, Chst7, Cilk1, Cobll1,
Col18a1, Cst6, Cuedc2, Cux1, Cyb5r3, Ddit4, Dennd4c, Desi2, Dip2c, Dlg3, Dmp1, Dmrta1, Dnal4, Dnm1, Drap1, Ednra, Eif4b, Emp2, Endov, Epn2, Eps8, Etv1, Eva1c, Fam135a, Fam204a,
Fat1, Fgd6, Fhip1b, Fibp, Fndc3b, Gbe1, Gfra4, Glg1, Gm12439, Gm12895, Gm12896, Gm13292, Gm42957, Gm7336, Golm2, Gprc5b, Grik2, Gsto1, Gtpbp3, Hdac4, Hdac9, Hp1bp3, Hspg2, Dap, Id1,
Igf1r, Igf2bp2, Igf2r, Igfbp4, Il20ra, Ing1, Inpp5f, Insr, Itga10, Jmjd1c, Jmy, Kat5, Katnal1, Kcnh5, Kitl, Krt12, Lama5, Lamb1, Lamc1, Lgals7, LHFP, Lpar1, Lzts2, Maml3, Mamstr,
Manbal, Map4k5, Marveld1, Mast4, Mcidas, Med13l, Mfge8, Mgst2, Mgst3, Mid1, Mid2, Mms19, Msi2, Msx3, Mtx3, Myo1d, Myof, Nav1, Nck2, Ndp, Neo1, Nf1, Notum, Nprl3, Nptxr,
Nr2c2, Nrn1, Ovgp1, Pam, Pawr, Pbx1, Pcbp3, Pcdh7, Pdgfra, Pdp1, Peak1, Pex39, Pgm2l1, Piezo2, Plac9, Plcb1, Plcd3, Plekhh2, Plppr3, Pls3, Pou2f1, Ppp6r3, Prdm16, Prkacb, Pter,
Ptpn14, Ptprg, Pxdn, Rbms1, Reep3, Rfx3, Rgs17, Rhbdf1, Ro60, Rorb, RP23-402O17.1, Rundc3a, S100a4, Sbf2, Scara3, Sema5a, Sema6d, Sestd1, Sh3rf3, Slc4a7, Slf2, Slitrk6, Slk, Slx1b, Smc5,
Smg9, Snap25, Sned1, Sntb2, Snx21, Snx9, Sorbs2, Sorbs3, Sox5, Spaca6, Spred3, St6gal1, Stam, Styx-ps, Sun1, Sybu, Syne1, Syne3, Synj2, Tamalin, Tanc1, Tasp1, Tcf12, Tcf4, Tfdp2,
Thbd, Tinagl1, Tjp1, Tjp2, Tmem106b, Tmem117, Tmem200b, Tnks2, Trib2, Trpm7, Tspan11, Tspan5, Tulp4, Ubtd1, Ubxn1, Wdr59, Wwtr1, Zbtb10, Zbtb38, Zbtb47, Zcchc14, Zdhhc17, Zfand5, Zfp91
